Investigate Regulated Casz1 C2C12 GSE126144 2
Mus musculus, Enrichr library RNAseq Automatic GEO Signatures Mouse

Study: GSE126144
Set type: genes differentially expressed between conditions of a GEO RNA-seq study

Up-regulated or higher (250):
2900026A02Rik, Abca7, Abcc4, Acaa1a, Acadm, Acsl5, Adcy3, Adcy7, AIM1, Anln, Anxa2, Apln, Apol9a, Aqp1, Arhgef10l, Arl6ip1, Asap3, Asf1b, Aspm, Atoh8, Aurka, Aurkb, Bcar3, Bend6, Birc5,
Bmp4, Brinp3, Bub1, Bub1b, Ca13, Ca3, Cadm1, Cadm4, Capn6, Cc2d1b, Ccna2, Ccnb1, Ccnb2, Ccnd1, Cd34, Cdc20, Cdc25b, Cdca2, Cdca3, Cdca7l, Cdk1, Cdkn2c, Cenpa, Cep55, Chtf18,
Cib2, Ckap2, Cks2, Col8a2, Cpt1a, Cxcl5, Cxcr4, Cyld, Dck, Diaph3, Dipk1b, Dlgap5, Ect2, Eeig2, Emb, Epha1, Epha2, Eps8, Esco2, Fam107b, Fancd2, Fmo1, Foxred2, Frmd8, Fscn1,
Ftl1, Gas2l3, Gas6, Gm7488, Gnai1, Gper1, Gpr137b, Grem1, Gsta4, Gstm1, Gxylt2, H1f1, H1f3, H1f4, H1f5, H2ac10, H2ac11, H2ac12, H2ac13, H2ac15, H2ac18, H2ac22, H2ac4, H2ac6, H2ac8,
H2af-ps2, H2ax, H2bc12, H2bc13, H2bc14, H2bc15, H2bc18, H2bc22, H2bc24, H2bc3, H2bc6, H2bc7, H2bc8, H2bc9, H3c1, H3c10, H3c11, H3c13, H3c15, H3c2, H3c3, H3c4, H3c6, H3c7, H3c8,
H4c1, H4c11, H4c12, H4c16, H4c18, H4c2, H4c4, H4c6, H4c8, Hacd4, HIST1H2AP, Hjurp, Hook2, Id2, Idh2, Igfbp2, Iqgap3, Isg15, Itga3, Kbtbd11, Kif11, Kif18a, Kif20a, Kif22, Kif23,
Kif2c, Kif4, Knstrn, Kntc1, Lgals3, Lurap1l, Ly6a, Man2a1, Man2b1, Mastl, Mcm6, Mcm7, Melk, Hgf, Mt1, Mt2, Mxd3, Myh10, Ncapg, Ncaph, Ndc80, Nde1, Ndrg2, Nek2, Nqo1,
Nsg1, Nudt21, Nuf2, Nusap1, Nynrin, Id3, Pax7, Pbk, Pclaf, Pcna-ps2, Pcsk9, Pde4b, Pi4k2b, Pimreg, Pkn1, Plcd1, Plcd3, Plin4, Podnl1, Pparg, Prc1, Prrg4, Prrx1, Ptgr1, Ptgs1,
Ptpn13, Pttg1, Pxdc1, Racgap1, Rad23a, Rnaseh2a, Sack1d, Sash1, Scarf2, Selenoh, Serpinb9, Sfrp1, Sfrp2, Sgo2a, Spp1, Shc2, Shcbp1, Sirpa, Slc16a3, Slc27a1, Slc44a2, Slc5a3, Smyd4, Sord, Spag5,
Spc25, Spint1, Spock2, Srebf1, Srxn1, Stmn1, Stxbp2, Sulf2, Syne2, Syne3, Tacc3, Tafa5, Tcaf2, Tmpo, Tnpo2, Top2a, Trmt1, Tshz1, Tubb3, Uap1l1, Ubald2, Ube2c, Ugdh, Wdr6, Zdhhc2

Down-regulated or lower (250):
Slc3a2, Tead4, Ppfia4, Dclk1, Itgb1bp2, Nav2, Sparc, Prelp, Scrib, Trp53inp2, 1110002E22Rik, C1ra, Fbln5, Atp2a2, Lmod1, Ccnd2, Trio, Wnt9a, Cacnb1, Pgm5, Sos1, Lmod2, Nrap, Tmem109, Sipa1l2,
Ccnd3, Ankrd23, Trps1, Cfh, Tnnc1, Gng12, Tbc1d8, Pxdn, Hrc, Pacsin3, Rb1, Cobl, Aspn, Dip2c, Unc13d, Mb, Mboat2, Adamts4, Fst, Midn, Sox11, Wfs1, Sema3d, Gab2, Cotl1,
Pid1, Rrp12, Rap1gap2, Cavin4, Nrep, Ube2f, Cers6, Inpp4b, Itga5, Smim10l1, Gys1, Adamts2, Wdr44, Col5a3, 2310022B05Rik, Tubb6, Fam167a, Pfkm, Tmx4, Itga6, Myl6b, Cdkn1a, Srl, Synpo2, Prag1,
Thsd7a, Dag1, Atp2a1, Adamts7, Jcad, Loxl2, Ccn2, Atp1a2, Sort1, Angpt4, Tnfaip3, Ldb3, Zbtb18, E2f2, Prkaa2, Ccdc134, Fam171a2, Fzd2, Prkag3, Pmepa1, Ryr1, Prepl, Myh8, Tpm2, Ckm,
Vma21, Mcu, Tnnc2, Cemip, Vcan, Adamts12, Obsl1, Lrrn1, Adamtsl2, Mmp15, Actn2, Klhl31, Camk2a, Myl4, Tmem38a, Chrng, Tmsb10, Marchf11, Col6a1, Enah, Fam20a, Adss1, Trim54, Samd8, Traf4,
Myo18a, Slc7a5, Mid1, Cdh11, Kif26b, Lmod3, Mllt11, Sik1, Trim72, Mybph, G0s2, Jph1, Rbm38, Cmklr1, Casq2, Adgrg6, Ube2d1, Mustn1, Tbx15, Mef2a, Bcl6, Anxa11, Dyrk2, Ago2, Mapt,
Lrig1, Neb, Pvr, Col6a2, Ammecr1, Etl4, Mtss2, Fstl3, Col1a1, Fn1, Camk1g, Myom1, Stac3, Itgb6, Col3a1, Slc12a2, Tnnt1, Acta2, Sgcg, Igf2, Hbegf, Zfp568, Baiap2l1, Col4a2, Dlc1,
Usp13, Cilp, Iffo1, Myh7, Dlgap4, Pygm, Cacna1s, Rflnb, Abra, Pcdh7, Bhlhe40, Jag1, Obscn, Pdgfb, Lama4, Ube2g2, Col8a1, Mtrnr2l7, Trdn, Zfp106, Ccn5, Tg, Dysf, Itga11, Plk2,
C1s1, Egln3, Dnajb5, Scn7a, C1galt1c1, Rhobtb2, Rrad, Tmod1, Fyn, Myom3, Inppl1, Myh1, Porcn, Shroom3, St3gal5, Flnc, Tgfb3, Gprc5c, Xirp1, Emc2, Kctd11, Dgkd, Rassf3, Ccn4, Fam78a,
Zfp697, Setbp1, Trim63, Trim55, Tnnt3, Tagln, Mttp, Eda2r, Ntn4, Hjv, Piezo2, Slc2a6, Taok1, Bgn, Dok7, Susd6, Tnnt2, Txlnb, Tnni2, Actg2, Fbn1, Vamp5, Apobec2, Adamts14, Postn
